# Folic acid_SW48

Organism: Homo sapiens
Source: Harmonizome dataset Tahoe Therapeutics Tahoe 100M Perturbation Atlas
Set type: drug perturbation
Association: gene-drug perturbation associations by differential expression of gene following drug perturbation
Measurement: gene expression by RNA-seq

Folic acid perturbation in SW48 cell line (Tahoe Therapeutics)

Increased expression (100):
CD36, NAALADL2, IMMP2L, EGFR, SLC2A1, PHLDA1, FAT1, MGAT5, EEF2, EZR, RAD51B, CCSER1, FHIT, TGFBR2, SLC12A2, ZNRF3, EXOC4, HILPDA, MTUS1, KITLG, AXIN2, TBC1D5, FAM3C, EDAR, ATXN1,
PDE4D, SEMA3B, GNAT3, SPRED2, EVA1C, TMSB10, ATL2, LRBA, BCL2L1, OXR1, FTH1, GAPDH, GDF15, SPATA13, NCEH1, ACTN4, WWOX, MPP2, FOSL1, NT5DC3, TENM3, PRKN, OSBPL10, EPHA2, RPL3,
DCBLD2, SLC30A10, MYC, NTSR1, RNF43, SAMD5, IGSF9B, EEF1A1, FER, SHB, DUSP4, VMP1, PHF14, LRP8, MCL1, SMYD3, TRAPPC9, HDAC4, IGFBP3, PRAG1, DPY19L1, MDM2, KDM6B, EIF4B, SERINC5,
STT3B, FTL, IMPDH2, VPS13B, BAMBI, TMTC2, FBXL17, GPHN, PARD3B, KLF12, DOCK5, PPFIBP1, POTEF, RANBP9, RREB1, TXNIP, TCF7L2, PPP1R9A, RABGAP1L, RGS6, ANK3, ZFP36L1, EMP1, FHL2, TNRC18

Decreased expression (100):
- ACTG1 (actin gamma 1)
- AREG (amphiregulin)
- HSP90B1 (heat shock protein 90 beta family member 1)
- FERMT1 (FERM domain containing kindlin 1)
- ERO1A (endoplasmic reticulum oxidoreductase 1 alpha)
- RPS2 (ribosomal protein S2)
- PTMA (prothymosin alpha)
- HNRNPA2B1 (heterogeneous nuclear ribonucleoprotein A2/B1)
- LAMB3 (laminin subunit beta 3)
- GOLGA4 (golgin A4)
- HSPA8 (heat shock protein family A (Hsp70) member 8)
- IER3 (immediate early response 3)
- TPT1 (tumor protein, translationally-controlled 1)
- ITGA2 (integrin subunit alpha 2)
- RPS6 (ribosomal protein S6)
- LDHA (lactate dehydrogenase A)
- RPS8 (ribosomal protein S8)
- RPL26 (ribosomal protein L26)
- HDAC2 (histone deacetylase 2)
- PRRC2C (proline rich coiled-coil 2C)
- DSPP (dentin sialophosphoprotein)
- RPS24 (ribosomal protein S24)
- RBM25 (RNA binding motif protein 25)
- SETD5 (SET domain containing 5)
- SERPINB1 (serpin family B member 1)
- P4HA1 (prolyl 4-hydroxylase subunit alpha 1)
- NCOR1 (nuclear receptor corepressor 1)
- HSP90AB1 (heat shock protein 90 alpha family class B member 1)
- ZFAND3 (zinc finger AN1-type containing 3)
- LOC102724023 (glutamine amidotransferase class 1 domain containing 3B)
- RPS29 (ribosomal protein S29)
- LAMA4 (laminin subunit alpha 4)
- MACF1 (microtubule actin crosslinking factor 1)
- NPM1 (nucleophosmin 1)
- PSMD14 (proteasome 26S subunit, non-ATPase 14)
- KMT2C (lysine methyltransferase 2C)
- SCD (stearoyl-CoA desaturase)
- RPS3 (ribosomal protein S3)
- EREG (epiregulin)
- EIF3A (eukaryotic translation initiation factor 3 subunit A)
- RPL11 (ribosomal protein L11)
- RPL32 (ribosomal protein L32)
- CD9 (CD9 molecule)
- RPL9 (ribosomal protein L9)
- KTN1 (kinectin 1)
- PDE4B (phosphodiesterase 4B)
- KDM3A (lysine demethylase 3A)
- CLTC (clathrin heavy chain)
- PNISR (PNN interacting serine and arginine rich protein)
- MTAP (methylthioadenosine phosphorylase)
- RPS27A (ribosomal protein S27a)
- ARID4B (AT-rich interaction domain 4B)
- CSNK1A1 (casein kinase 1 alpha 1)
- KDM6A (lysine demethylase 6A)
- LMO7 (LIM domain 7)
- RPLP2 (ribosomal protein lateral stalk subunit P2)
- GSK3B (glycogen synthase kinase 3 beta)
- CDC73 (cell division cycle 73)
- LUC7L3 (LUC7 like 3 pre-mRNA splicing factor)
- MKI67 (marker of proliferation Ki-67)
- RSL1D1 (ribosomal L1 domain containing 1)
- CD44 (CD44 molecule (IN blood group))
- RPL7 (ribosomal protein L7)
- NCKAP1 (NCK associated protein 1)
- PLAUR (plasminogen activator, urokinase receptor)
- PTPN12 (protein tyrosine phosphatase non-receptor type 12)
- ANXA1 (annexin A1)
- TAF15 (TATA-box binding protein associated factor 15)
- AHNAK (AHNAK nucleoprotein)
- BIRC3 (baculoviral IAP repeat containing 3)
- NUP58 (nucleoporin 58)
- HNRNPU (heterogeneous nuclear ribonucleoprotein U)
- KMT2E (lysine methyltransferase 2E (inactive))
- HSP90AA1 (heat shock protein 90 alpha family class A member 1)
- RBM39 (RNA binding motif protein 39)
- UBE3C (ubiquitin protein ligase E3C)
- ARL6IP1 (ARL6 interacting reticulophagy regulator 1)
- SEPTIN7 (septin 7)
- BBX (BBX high mobility group box domain containing)
- GLG1 (golgi glycoprotein 1)
- RAB1A (RAB1A, member RAS oncogene family)
- TAF1D (TATA-box binding protein associated factor, RNA polymerase I subunit D)
- NUFIP2 (nuclear FMR1 interacting protein 2)
- LRRFIP1 (LRR binding FLII interacting protein 1)
- SPAG9 (sperm associated antigen 9)
- TPR (translocated promoter region, nuclear basket protein)
- GARS1 (glycyl-tRNA synthetase 1)
- HNRNPH1 (heterogeneous nuclear ribonucleoprotein H1)
- TRIO (trio Rho guanine nucleotide exchange factor)
- SET (SET nuclear proto-oncogene)
- CALM2 (calmodulin 2)
- PPP2R2A (protein phosphatase 2 regulatory subunit Balpha)
- PUM1 (pumilio RNA binding family member 1)
- UBE2K (ubiquitin conjugating enzyme E2 K)
- FBXO11 (F-box protein 11)
- PAFAH1B1 (platelet activating factor acetylhydrolase 1b regulatory subunit 1)
- BIRC6 (baculoviral IAP repeat containing 6)
- CD55 (CD55 molecule (Cromer blood group))
- RLF (RLF zinc finger)
- ZMYM2 (zinc finger MYM-type containing 2)
